Organism: Homo sapiens
Source: Enrichr library RNAseq Automatic GEO Signatures Human
Set type: genes differentially expressed between conditions of a GEO RNA-seq study

Up-regulated or higher (250):
ABCC4, ABTB2, ACSL3, ACSL5, ADAR, AKR1B1, ALAS1, ALDH1B1, ANKRD1, APOBEC3G, APOL1, APOL3, APOLD1, ASS1, ATP2B1, BDKRB1, BIRC3, BMP2, BNIP3, BTC, BTG3, BTN3A1, BTN3A2, BTN3A3, C1QTNF1,
C5orf15, CALHM6, CASP1, CCDC93, CCL2, CD38, CD47, CD70, CD82, CD83, CEP350, CFH, CGNL1, CH25H, CHI3L2, CLDN1, CMPK2, CMTR1, CNDP2, CRISPLD2, CRYBG1, CSF1, CXCL1, CXCL2, CXCL3,
CXCL6, CXCL8, DBI, DDX60, DDX60L, DHX58, DMXL2, DTX3L, ECT2, ELMO2, EPSTI1, ERAP1, EREG, ETV7, FILIP1L, FRMD4A, FST, GBP1, GBP1P1, GBP2, GBP3, GCH1, GEM, GFPT2, GPD2,
GRIA3, GTPBP1, GTPBP2, HAPLN3, HECW2, HELZ2, HERC6, IBSP, ICAM1, IDO1, IFI35, IFI44, IFI44L, IFIH1, IFIT1, IFIT2, IFIT3, IFIT5, IFNAR2, IFNGR2, IKBKE, IL15, IL15RA, IL6, IL7R,
IRAK2, IRF1, IRF7, ISG15, ISG20, JADE2, JAK2, KYNU, LAP3, LGALS17A, LMO4, MAP3K5, MEOX1, MICB, MLKL, MOV10, MSC, MT2A, MX1, MX2, N4BP1, NAMPT, NAMPTP1, NAV3, NCEH1,
NEDD1, NEMP1, NFKB1, NFKB2, NFKBIA, NFKBIE, NFKBIZ, NINJ1, NKX3-1, NMI, NRP2, NT5C3A, NUAK2, OAS1, OAS2, OAS3, OASL, P3H2, PARP10, PARP12, PARP14, PARP9, PATL1, PDCD1LG2, PDCD5,
PDE4B, PDPN, PHF11, PIK3AP1, PIK3R3, PIM1, PIWIL4, PLAUR, PLK2, PLOD2, PLSCR1, PML, PNRC1, POGLUT1, POLA2, PPP3CC, PSMA6, PSMB10, PSMB8, PSMB9, PSME2, PTGES, PTGIR, PTPN2, PTX3,
RELB, RFX5, RGS16, RIGI, RIPK2, RND3, RNF114, RNF213, RPLP0P2, RSAD2, RSPO3, RTP4, SAMD9, SAMD9L, SAMHD1, SERPINA1, SERPINB2, SERPINB8, SERPINE1, SHFL, SIRPA, SLC15A3, SLC25A28, SLC2A1, SLC38A5,
SLC39A14, SLCO3A1, SLCO5A1, SLFN12, SLIT2, SMURF1, SOD2, SRGN, ST3GAL1, STARD4, STAT1, TAP1, TAP2, TAPBP, TBC1D9, TEK, TENT5A, TFPI2, THEMIS2, TIFA, TLR3, TMEM140, TMEM171, TMEM62, TNC,
TNFAIP2, TNFAIP3, TNFAIP6, TNFRSF11B, TNFSF10, TNFSF13B, TNFSF15, TNIP1, TRAF1, TRAF2, TRAFD1, TREX1, TRIM21, TRIM22, TRIM69, TSPAN2, UBE2L6, USP18, UXS1, VEGFC, VXN, WARS1, WTAP, XAF1, ZNFX1

Down-regulated or lower (250):
ABCA6, ABCA7, ABCA9, ACSF2, ADAMTS14, ADAMTS15, ADH1B, ADORA1, AHNAK2, AK5, ALDH3B1, AMOT, ANGPTL2, ANGPTL4, ANGPTL7, ANKH, ANKRD28, ANKRD6, APPL2, ARHGAP6, ARHGEF37, ARL4D, ATPSCKMT, B3GLCT, BCAT2,
BMP4, BMP6, BZW2, C11orf87, C1orf21, CABLES1, CACFD1, CACNA1C, CALHM2, CAMLG, CAPN5, CARD10, CAVIN2, CC2D2A, CCDC190, CD248, CDCA7L, CDH18, CDKN2C, CELF2, CERK, CFL2, CMBL, CMTM4, CNN2,
CORO2B, CORO6, CRACR2B, CRTAM, CRYAB, CRYL1, CYS1, CYTH3, DAAM2, DACT3, DBP, DCAKD, DCLK1, DEPTOR, DGKA, DHRS3, DHRS7, DIRAS1, DUSP4, EEF2K, EEIG1, EEIG2, EEPD1, EFHC1, EMX2,
EPHA5, EPHB4, EVI2A, F2RL2, FAM13C, FAM149A, FAXDC2, FBXL2, FBXO17, FGF18, FLG, FMO1, FMO2, FNBP1, FNBP1L, FOS, FOXN3, FOXO1, FZD4, GALNT15, GASK1B, GDF5, GDPD5, GNPDA1, GPATCH11,
GPD1L, GPRASP1, GPRC5A, GPSM2, GREM2, GYG2, HIP1R, HOXA3, HRH1, HSD17B11, HSPA12A, HTR2B, IL6R, INMT, INSC, INSR, IRAG1, ISM1, ISYNA1, ITPRID2, KALRN, KANK2, KCNB1, KCND2, KCTD7,
KHDRBS3, KRT16, LBH, LMOD1, LXN, MAFB, MAN1C1, MAPK8IP1, MBP, MEGF9, MEX3B, MGARP, MIMS2, MTCL1, MYO1E, MYOM1, NANOS1, NAP1L3, NAV1, NDRG3, NET1, NR4A1, NT5DC2, NXPH3, NYNRIN,
OR7E154P, OSBPL10, OSR1, PACSIN3, PAGR1, PBX1, PCMTD2, PDE1C, PDE5A, PDGFRB, PDK2, PDK4, PELI2, PFN2, PHETA1, PHLDB2, PLAU, PLCD3, PLCE1, PMEPA1, PPARGC1A, PPL, PPP1R3B, PPP1R3C, PRICKLE1,
PRIM2, PRKAR2A, PRR5L, PTCH2, PTPN13, PYROXD2, RAB7B, RASSF2, RCAN2, RCBTB2, RGS4, RHOBTB1, RHOBTB3, RHOJ, RP11-644F5.10, RPTN, RSPO2, RTN4RL1, S1PR1, SALL2, SCAI, SCN2A, SEMA3F, SEMA6D, SESN1,
SESN3, SETBP1, SIX2, SLC14A1, SLC25A27, SLC29A1, SLC38A4, SLC40A1, SLC43A1, SLC48A1, SMAD6, SMAD9, SNTB1, SNX9, SOX4, SPIRE1, SPOCD1, SRGAP3, ST3GAL5, STAC, STEAP4, STON1, SYPL2, TANC2, TENT5B,
TFDP2, THBD, TLN2, TMEFF2, TMEM198B, TMEM200A, TMEM35A, TMOD2, TNFRSF19, TOX, TRAM2, TRIB2, TRIM2, UACA, UBE4B, VCL, WLS, YPEL4, ZBED3, ZFTA, ZHX3, ZNF395, ZNF521, ZNF581, ZNF704

Set: Tnf Hfl Like Ra-Fls GSE145204 1
Study: GSE145204
